# Genes Down-Regulated In Expression In NSCs Lines HD180i.5 And HD60i.4 From HD Patients GSE37517

Organism: Homo sapiens
Source: Enrichr library HDSigDB Human 2021
Set type: gene signatures collected for Huntington's disease research
Resource: https://www.hdinhd.org/

Genes (1242):
ABAT, ABCA3, ABCC9, ABCG1, ABI3BP, ABLIM1, ABLIM3, ACADL, ACAN, ACHE, ACOT12, ACP6, ACSL1, ACTA1, ACTC1, ACTN2, ACTN3, ACVR2A, ADAM22, ADAM28, ADAMTS15, ADAMTS20, ADAMTS3, ADAMTS4, ADARB1,
ADCY2, ADCYAP1R1, ADGRA1, ADGRA3, ADGRB1, ADGRB2, ADGRG2, ADGRL4, ADORA1, ADPRHL1, AEBP2, AFAP1L1, AGAP2, AGL, AGTR2, AHCYL2, AHNAK2, AJAP1, AK5, AKAP1, AKAP6, AKNAD1, AKR1B1, ALDH1A2, ALK,
ALKAL2, ALPK2, ALPK3, AMIGO1, AMOTL2, AMPD1, ANGPTL1, ANGPTL2, ANK2, ANKFN1, ANKRD1, ANKRD13A, ANKRD44, ANO4, ANXA1, APBB2, APLP1, APOBEC2, ARC, ARFGEF3, ARHGAP10, ARHGAP18, ARHGAP24, ARHGAP4, ARHGAP6,
ARHGDIG, ARHGEF37, ARK2C, ARL2, ARPP21, ARRDC1, ARSJ, AS3MT, ASB12, ASB2, ASB4, ASB5, ASIC1, ASS1, ATL2, ATP2A1, ATP2B4, ATP6V0D2, ATP6V1B1, ATP6V1G2, ATP8B1, AVPR1A, B3GALT1, B3GALT2, B4GALNT1,
B4GALNT3, BACE2, BAIAP2L1, BBX, BCAT1, BCHE, BCL2L1, BCL2L11, BCL7A, BDKRB1, BEAN1, BEST3, BHLHA9, BHLHE40, BLCAP, BMF, BMI1, BMP4, BNC1, BOLL, BPIFB3, BRINP3, BTG2, C1QTNF2, C1QTNF3,
CABLES1, CACNA1E, CACNA1H, CACNA1S, CACNA2D1, CACNA2D2, CACNA2D3, CACNA2D4, CACNB1, CACNG4, CACNG6, CACNG7, CADM2, CADM4, CALCRL, CAMK2A, CAP2, CAPN6, CASP9, CASQ2, CASS4, CASZ1, CAV3, CAVIN1, CAVIN4,
CCDC141, CCDC162P, CCDC169-SOHLH2, CCDC180, CCDC89, CCIN, CCKAR, CCL2, CCN1, CCND2, CCND3, CCNE1, CCNG2, CCSER1, CD207, CD36, CD3E, CD44, CD82, CDC25B, CDC42EP2, CDH12, CDH15, CDH18, CDH23,
CDH6, CDH7, CDK14, CDK6, CDK8, CDKN1A, CDKN1C, CDON, CDYL2, CECR2, CELF2, CEMIP2, CEND1, CEP112, CEP41, CERS6, CFL2, CHCHD2, CHCHD2P9, CHD7, CHN2, CHRM3, CHRNA1, CHRNB1, CHRND,
CHRNG, CIMAP3, CITED1, CKB, CKM, CKMT2, CLCN4, CLCN5, CLDN10, CLEC4F, CLIP4, CLSTN2, CNGB3, CNIH2, CNOT6L, CNTN3, CNTNAP3, CNTNAP3B, CNTNAP3C, COA4, COBL, COBLL1, COL14A1, COL15A1, COL19A1,
COL5A2, COL6A6, COMMD3-BMI1, CORO2B, CORO6, COX6A2, CPA1, CPM, CPNE5, CPNE8, CPT1C, CPXM2, CRACDL, CREB5, CRHR1, CRLF1, CRYAB, CRYBB1, CSDC2, CSRP2, CTNND2, CXCL14, CXCL16, CYB5R1, CYFIP2,
CYRIB, DACT2, DAG1, DAGLA, DAPK1, DBNDD1, DCAF6, DCHS2, DCX, DDAH1, DDR1, DDX39B, DES, DGKB, DGKE, DHRS7C, DIPK2A, DISP1, DKK1, DKK2, DLG2, DMD, DMPK, DNAJC12, DOCK11,
DOCK8, DOCK9, DOK5, DOK6, DOK7, DPH6, DPY19L2, DPY19L2P1, DPY19L2P2, DPYD, DRAXIN, DSG4, DTX4, DUSP13B, DYSF, E2F2, EAF2, ECHDC2, ECRG4, EDA, EDA2R, EDIL3, EDN3, EFHD1, EFHD2,
EFNB2, ELAVL2, ELAVL4, ELFN1, ELMO1, EML4, ENAH, ENO3, ENO4, ENOX2, ENPP6, EPB41L3, EPHA5, EPHB1, ERBB3, ERBB4, ESYT3, EXOC6, EXPH5, EYA1, EYA4, EZR, FABP3, FAIM2, FAM107A,
FAM107B, FAM110A, FAM110B, FAM117A, FAM174B, FAM184A, FAM241A, FAM43A, FAM78A, FAS, FAT3, FATE1, FBLN5, FBLN7, FBP2, FBXL7, FBXL8, FBXO16, FBXO25, FBXO32, FGD4, FGF10, FGF11, FGF13, FGF14,
FGF7, FGF9, FGFR4, FHIP1A, FIGN, FILIP1, FITM1, FJX1, FLNC, FMO1, FMO3, FMOD, FN1, FNDC1, FNDC5, FOXD4, FOXD4L1, FOXD4L3, FOXD4L4, FOXD4L5, FOXD4L6, FOXP2, FRAS1, FRMD3, FRMD4B,
FRMPD1, FRMPD4, FRY, FSCB, FST, FSTL5, FXR1, FXYD6, FXYD6P3, FZD5, GABRQ, GADD45G, GAL3ST1, GALNT16, GALNT2, GAMT, GAS1, GAS2, GASK1B, GATM, GBP1, GBP2, GBP3, GGTA1, GJA5,
GJD2, GJD4, GLIPR2, GLRB, GLT1D1, GNAZ, GNB3, GPC1, GPC3, GPM6B, GPNMB, GPR153, GPRIN3, GRIA1, GRID1, GRIK1, GRIK3, GRIK5, GRIN2B, GRIN3A, GSDME, GSTM1, GSTM5, GSTT2, GSTT2B,
GXYLT2, H1-9P, H2BC18, HCN1, HES6, HEYL, HIPK3, HJV, HK2, HOMER2, HOXD3, HOXD4, HOXD8, HS6ST2, HSD17B13, HSD3B7, HSF4, HSPA12A, HSPA4L, HSPB2, HSPB3, HSPB7, HTR2B, IDNK, IFI44,
IFTAP, IGFBP2, IGFBP5, IGFBPL1, IGKV2-24, IGKV2-29, IGKV2-30, IGKV2D-24, IGKV2D-26, IGKV2D-29, IGKV2D-30, IGSF11, IGSF3, IGSF9B, IL17B, IL17RA, IL1RAP, IL21R, IL34, IMPA2, INKA2, INPP4B, INPPL1, IP6K3, IQCJ-SCHIP1,
IQSEC1, IRAK3, IRX3, ITGA10, ITGA3, ITGA7, ITGB1BP2, ITGB6, ITGB8, ITM2A, ITSN2, JAM2, JAM3, JAZF1, JCAD, JMJD1C, JMY, JPH1, JPH2, KANK1, KATNBL1, KAZN, KBTBD8, KCNB1, KCNC4,
KCND2, KCND3, KCNE5, KCNH1, KCNIP3, KCNJ2, KCNJ3, KCNJ8, KCNN2, KCNN3, KCNS3, KDR, KHDRBS3, KIAA0408, KIAA1217, KIAA1549, KIAA1671, KIF16B, KIF1A, KIF24, KIR2DL1, KIR2DL2, KIR2DL3, KIR2DL4, KIR2DL5A,
KIR2DL5B, KIR2DP1, KIR2DS1, KIR2DS2, KIR2DS3, KIR2DS4, KIR2DS5, KIR3DL1, KIR3DL2, KIR3DL3, KIR3DP1, KIR3DS1, KLHDC8A, KLHL13, KLHL2, KLHL30, KLHL31, KLHL40, KLHL41, KREMEN1, KRT39, KRT40, KRTAP5-10, KRTAP5-2, KRTAP5-7,
KSR1, KY, L1CAM, L3MBTL1, L3MBTL4, LAD1, LAMA1, LAMA2, LAMA5, LAYN, LBX1, LDB3, LDLRAD3, LDOC1, LEFTY1, LFNG, LGR6, LHFPL1, LHFPL6, LHX2, LIMA1, LIMCH1, LIMK2, LIMS2, LINC02210-CRHR1,
LIPG, LIX1, LMOD3, LOXL3, LPAR4, LRATD1, LRATD2, LRFN2, LRIG1, LRRC1, LRRC37A, LRRC37A2, LRRC37A3, LRRC37B, LRRC39, LRRC4B, LRRC7, LRRFIP1, LRRN1, LRRTM3, LTBP2, LURAP1L, LY96, LYPD1, MACF1,
MACIR, MAF, MAMDC2, MAMLD1, MAMSTR, MAN1C1, MAP1A, MAP2, MAP3K7CL, MAP6D1, MAPK15, MAPK4, MAPK8IP1, MARCHF3, MARCHF4, MATN2, MB, MCAM, MCOLN3, MCU, MDGA1, MDGA2, ME1, MEF2C, MEGF10,
MET, MFSD2A, MGAT4A, MICAL1, MICAL2, MID1, MID2, MIDEAS, MINAR1, MIR128-2, MIR133B, MIR181A2, MIR181B2, MIR206, MIR218-1, MIR30C2, MIR4435-2HG, MIR503, MIR675, MIR99A, MIRLET7C, MITF, MKX, MLIP, MMP16,
MMP23B, MN1, MORC4, MPPED2, MPZL2, MRAP2, MROH9, MSC, MSI1, MSTN, MTCL3, MTERF2, MTMR1, MTSS1, MTSS2, MUSK, MVB12B, MYBPC1, MYBPC2, MYBPH, MYCL, MYCLP1, MYCN, MYF5, MYF6,
MYH3, MYH8, MYL1, MYL4, MYL6B, MYLK4, MYMK, MYO16, MYO18B, MYO5A, MYO5C, MYOD1, MYOG, MYOM1, MYOM3, MYORG, MYOT, MYOZ1, MYOZ2, MYPN, N4BP2L1, NACA, NAIP, NBEA, NCALD,
NCAM1, NCAM2, NCOA1, NCS1, NDST4, NEB, NECTIN1, NEDD4L, NEFL, NEFM, NELL1, NELL2, NES, NET1, NEXN, NFASC, NFATC1, NFKBIZ, NIBAN1, NKAIN2, NKAIN3, NKAIN4, NLRC5, NLRP2, NLRP7,
NMRK2, NMUR2, NNAT, NNMT, NOD2, NOS1AP, NOTCH3, NOTUM, NOVA1, NOX4, NPAS3, NPNT, NPTX2, NR3C2, NR4A2, NRBP2, NRCAM, NRK, NRN1, NTN4, NTNG1, NUP210, NWD2, NXPH2, NYAP2,
ODC1, OGFRL1, OLFM1, OLFM2, OLFML1, OLFML2A, OLFML2B, ONECUT2, OR7A10, OR7A17, OR7C1, OR7C2, OSBPL3, OSBPL6, P2RX5, P2RY1, P2RY10, P3H2, PACSIN1, PAG1, PAK3, PALMD, PAQR4, PARP9, PAX3,
PAX7, PCBD1, PCDH15, PCDH19, PCDH7, PCDHB1, PCDHB10, PCDHB11, PCDHB12, PCDHB13, PCDHB14, PCDHB16, PCDHB8, PCDHB9, PCGF5, PCSK5, PDE6B, PDGFA, PDGFC, PDGFRL, PDIA2, PDK1, PDLIM3, PDLIM4, PDZRN4,
PEG3, PEX5L, PFKFB3, PFKP, PGAP4, PGBD5, PGM5, PIK3C2G, PITX2, PITX3, PKIA, PKNOX2, PLA2G3, PLA2G4C, PLAAT1, PLAAT3, PLAU, PLCD4, PLCE1, PLCL2, PLD5, PLEKHA6, PLEKHA7, PLP1, PLS3,
PLXNA2, PMEPA1, PODN, POPDC1, POPDC3, POSTN, POU4F1, POU5F1, POU5F1B, PPFIA4, PPIC, PPM1E, PPM1L, PPP1R14B, PPP3R2, PRDM6, PRDX6, PRELID2, PRELID3B, PREX1, PRICKLE1, PRKAG3, PRKCH, PRKCQ, PRKCZ,
PRKD1, PRKG1, PRKX, PRKY, PRLR, PRNP, PROK2, PROM1, PROX1, PRR16, PRRG3, PRSS35, PRSS53, PRUNE2, PSEN2, PTGFR, PTGS1, PTGS2, PTPRD, PTPRM, PTPRU, PTX3, PURB, PWWP3B, PXN,
PYGM, R3HDM2, RADX, RALGPS2, RALYL, RAP1GAP, RAPSN, RARA, RASD1, RASD2, RASSF3, RASSF4, RASSF5, RBFOX1, RBFOX2, RBM24, RBPJ, RCL1, REEP1, RELL1, RELN, REPS2, RERGL, RETREG1, RFTN1,
RFX8, RGCC, RGMA, RGMB, RGR, RGS6, RGS7, RHOQ, RIMBP3, RIMBP3B, RIMBP3C, RIMS1, RIMS3, RIMS4, RIPOR2, RLN1, RLN2, RNF144B, RNF182, RNF217, RORA, RPGR, RPL27A, RPRM, RPS26,
RPS26P11, RPS6KA2, RRAGD, RTN4RL2, RUNX1, RXRG, RYR1, RYR2, RYR3, S100A10, SAMD4A, SASH1, SATB1, SBK1, SBK2, SCHIP1, SCN3B, SCN4A, SCN7A, SCN9A, SCX, SDC2, SDK1, SDK2, SEL1L3,
SEMA3D, SEMA3G, SEMA4D, SEMA6B, SEPTIN4, SERINC2, SERPINI1, SETD7, SFRP2, SGCA, SGCD, SGCG, SGIP1, SH2D3C, SHD, SHISA2, SHISA3, SHISA6, SHISA9, SHISAL1, SHPK, SHTN1, SIK1, SIM1, SIM2,
SIRT2, SIX1, SIX2, SIX4, SKP2, SLAIN1, SLC12A6, SLC12A7, SLC15A2, SLC15A3, SLC15A4, SLC16A9, SLC22A23, SLC24A3, SLC24A4, SLC25A34, SLC25A4, SLC29A1, SLC2A9, SLC38A1, SLC38A4, SLC38A6, SLC4A11, SLC7A7, SLF2,
SLFN11, SLFN13, SLIT2, SLITRK1, SLITRK3, SLITRK4, SLITRK5, SLN, SMAD1, SMARCD3, SMC2, SMN1, SMN2, SMOC1, SMOC2, SMPDL3A, SMPX, SMYD1, SNCA, SNCAIP, SNRPN, SNTB1, SNTG1, SNURF, SOHLH2,
SOX11, SOX6, SPARCL1, SPATA22, SPATS2L, SPEG, SPG21, SPHK1, SPOCK2, SPON1, SPPL2B, SPTB, SPTBN2, SRGAP3, SRL, SRPK3, SSH2, ST3GAL5, ST6GAL2, ST6GALNAC5, ST8SIA1, ST8SIA3, ST8SIA4, STAC3, STAMBPL1,
STARD5, STC2, STEAP1, STEAP1B, STEAP2, STEAP3, STK26, STK32C, STK33, STRIP2, STUM, STX1B, STYXL2, SULT1A1, SULT1A2, SULT1A3, SULT1A4, SV2B, SVIL, SVIP, SYDE2, SYN2, SYNC, SYNE3, SYNPO2L,
SYPL2, SYT1, SYT17, SYT4, SYT7, SYTL2, SYTL3, SYTL5, TACR3, TAFA5, TAGLN2, TAGLN3, TANC2, TBC1D22B, TBX15, TCEA3, TCEAL7, TCF7L1, TCN2, TDRD1, TEAD4, TENM3, TGFB3, THBS4, THOC3,
THSD1, THY1, TIMP4, TIPE3, TLL1, TLL2, TM6SF1, TM6SF2, TMCC1, TMCC2, TMCC3, TMEFF2, TMEM108, TMEM117, TMEM120B, TMEM169, TMEM176A, TMEM178A, TMEM255A, TMEM38A, TMEM47, TMEM65, TMEM88, TMOD1, TMOD2,
TMPO, TMPRSS15, TMT1B, TNFRSF12A, TNFSF4, TNIK, TNMD, TNNC1, TNNC2, TNNI1, TNNI2, TNNT1, TNNT2, TNNT3, TOX3, TP63, TPM2, TPPP3, TPT1, TPT1P8, TRAF6, TRDN, TRGC1, TRGC2, TRGV1,
TRGV2, TRGV3, TRGV4, TRGV5, TRGV8, TRIM45, TRIM55, TRIM72, TRPV1, TSHZ1, TSPAN12, TSPAN3, TSPAN33, TTC13, TTC9, TTLL7, TTN, TTYH2, TUB, TUBA4A, TUFT1, TULP4, TXLNB, UBXN2B, UCHL1,
UCMA, UCP2, UGCG, UGT2B10, UGT2B11, UGT2B15, UGT2B17, UGT2B28, UGT2B4, UGT2B7, UGT3A1, UGT3A2, ULBP1, ULBP2, ULBP3, UNC45B, UNC5D, UNC79, USO1, USP2, UTS2B, UTS2R, VAMP8, VASH2, VAX2,
VEGFD, VGLL2, VGLL3, VIPR2, VLDLR, VMO1, VSTM2A, VWA5A, WASF3, WBP1L, WDR44, WDR5, WNT10A, WNT16, WSCD1, XIRP2, XKR4, XKR6, XPNPEP2, XPO4, YBX3, YPEL1, ZBTB18, ZC3H12B, ZC4H2,
ZDHHC15, ZDHHC2, ZDHHC22, ZFHX2, ZFHX4, ZIC1, ZMAT4, ZNF106, ZNF219, ZNF248, ZNF385A, ZNF385B, ZNF385C, ZNF608, ZNF668, ZNF704, ZNRF2

Study: GSE37517
